Organism: Homo sapiens
Source: Harmonizome dataset CMAP Signatures of Differentially Expressed Genes for Small Molecules
Set type: small molecule perturbation
Association: gene-small molecule associations by differential expression of gene following small molecule perturbation
Measurement: gene expression by microarray

Increased expression (99):
ANGPT1, ANKRD12, ARVCF, ASAP1-IT1, ATP6V0A2, ATXN7L3B, BABAM2, BLTP2, CACNB2, CASP2, CCNK, CDC14B, CHRNB1, COL16A1, DDX51, DHX29, DMXL2, DNAJB5, DSC2, E2F5, EEF1D, ERAP1, EZR, FCN2, FOXRED2,
FRK, GBP2, GOLGA8A, GPATCH4, GPR137, GPR22, GTF2A1, GTF2F1, H1-4, H2BC3, HCFC1, HRG, HSP90B1, HTR1F, IER3IP1, IGKV1D-13, IL11, IL6ST, ING2, INO80D, INSL4, KCNAB1, KCNG1, KCNJ5, KIF5C,
KIR2DL5A, LGALS8, LOC157562, LOC390998, LPP, LRCH1, LRCH4, LRRC75B, LY9, MAK, MED18, MRPL41, NBR2, NOP14-AS1, NPTX1, NUCKS1, NUMA1, NUP54, PCNX1, PDGFA, PGK1, PHF3, PKP4, PMCH, PMS2P3,
POU3F4, PVT1, RAB14, RAB2A, RABGAP1L, RALGPS2, RGS4, RPL27A, RPLP2, SAFB, SERPINA1, SMG7, TBC1D2B, TIMELESS, TUBGCP2, TWF1, TXN, UGT2B15, VAMP5, XRCC6, ZFP64, ZMYM2, ZNF154, ZNF573

Decreased expression (98):
ZNF43, APOL6, KLHL25, EEF2KMT, KDM5C, B3GNT2, PLEKHF1, EHMT1, SOX13, INO80B, PICK1, SYNGR4, KCNN1, SLC39A1, CLDN1, GNA13, PIN1P1, KRT8P12, IL2RG, TUBA4B, RPS6KA4, FLT4, NPY6RP, CAPN15, ACTG2,
FKBP5, PPDPF, GRB7, HOXA7, ABHD17B, CBX4, PGAP6, OR12D2, ADAM23, CCT6B, POLL, ARID5A, CHRNA6, SNPH, KMT5A, VLDLR, ARMCX4, RAPGEFL1, TGFBI, DEAF1, ARRB2, ACADSB, CEP85, CCDC71, SLC9A8,
TMEM212, ACTC1, TBXAS1, TSC22D4, MORN1, TLN1, STRA6, SSBP3, BAHCC1, CUZD1, HERC3, MTHFSD, IGFBP4, SLC5A2, POM121L2, FZD10, SEMA4D, BEND5, PLXNB3, CD53, CHRDL1, SPRR2B, C1orf54, ARR3, R3HCC1L,
ZC3H12A, RFPL1S, IL4R, SLC5A5, TET3, PIK3R2, PATJ, EFHD2, PLA2G1B, ATAT1, H1-0, PCDH12, PAQR5, IL24, ARHGEF38, ZBTB22, TSPAN32, PADI1, LRP4, PRF1, SETD1A, ZNF155, BEST2

Set: ethisterone-4340
